Organism: Homo sapiens
Source: Harmonizome dataset LINCS L1000 CMAP Signatures of Differentially Expressed Genes for Small Molecules
Set type: small molecule perturbation
Association: gene-small molecule associations by differential expression of gene following small molecule perturbation
Measurement: gene expression by L1000 assay

Increased expression (37):
ZMYND8, DDIT4, HMG20B, ZMAT3, CCNG2, ITGA6, ALDH1A1, CDKN1A, GSN, TIPARP, PDCD4, MXD4, KDM4B, AURKA, SLC39A6, HOOK2, SESN1, LUC7L3, HLA-F, IER3, HSP90B1, PPP3CA, HCP5, COL9A2, RFX5,
MZT2A, KIF20A, CENPE, ASPM, RAP1GAP, PSRC1, SRRM2, KIF14, THBS1, 1060P11.3, AGR2, SLC7A11

Decreased expression (55):
- RGS4 (regulator of G protein signaling 4)
- MSH2 (mutS homolog 2)
- GUCY1B1 (guanylate cyclase 1 soluble subunit beta 1)
- CDC25A (cell division cycle 25A)
- RAPGEF5 (Rap guanine nucleotide exchange factor 5)
- MCM6 (minichromosome maintenance complex component 6)
- TFRC (transferrin receptor)
- TIPIN (TIMELESS interacting protein)
- MSH6 (mutS homolog 6)
- IL1R1 (interleukin 1 receptor type 1)
- MAFF (MAF bZIP transcription factor F)
- COL5A2 (collagen type V alpha 2 chain)
- PPIF (peptidylprolyl isomerase F)
- CFI (complement factor I)
- MCM4 (minichromosome maintenance complex component 4)
- SLC1A1 (solute carrier family 1 member 1)
- SAMSN1 (SAM domain, SH3 domain and nuclear localization signals 1)
- IDH3A (isocitrate dehydrogenase (NAD(+)) 3 catalytic subunit alpha)
- S100A8 (S100 calcium binding protein A8)
- ADD3 (adducin 3)
- CHI3L1 (chitinase 3 like 1)
- PAPSS2 (3'-phosphoadenosine 5'-phosphosulfate synthase 2)
- CDH11 (cadherin 11)
- PDGFRA (platelet derived growth factor receptor alpha)
- GGCT (gamma-glutamylcyclotransferase)
- GINS2 (GINS complex subunit 2)
- GJA1 (gap junction protein alpha 1)
- CCNE2 (cyclin E2)
- POLE2 (DNA polymerase epsilon 2, accessory subunit)
- CDCA4 (cell division cycle associated 4)
- SCGB2A1 (secretoglobin family 2A member 1)
- SLBP (stem-loop histone mRNA binding protein)
- ITM2C (integral membrane protein 2C)
- MTHFD1 (methylenetetrahydrofolate dehydrogenase, cyclohydrolase and formyltetrahydrofolate synthetase 1)
- ADM (adrenomedullin)
- RFC4 (replication factor C subunit 4)
- GATM (glycine amidinotransferase)
- MCM2 (minichromosome maintenance complex component 2)
- MCM5 (minichromosome maintenance complex component 5)
- PLIN2 (perilipin 2)
- SCRG1 (stimulator of chondrogenesis 1)
- RRP12 (ribosomal RNA processing 12 homolog)
- SERPINB1 (serpin family B member 1)
- RCAN2 (regulator of calcineurin 2)
- IFITM1 (interferon induced transmembrane protein 1)
- PTGIS (prostaglandin I2 synthase)
- HIGD1A (HIG1 hypoxia inducible domain family member 1A)
- CYCS (cytochrome c, somatic)
- DOK5 (docking protein 5)
- RPA3 (replication protein A3)
- TCEAL9 (transcription elongation factor A like 9)
- HSPA2 (heat shock protein family A (Hsp70) member 2)
- DCN (decorin)
- PUDP (pseudouridine 5'-phosphatase)
- AKAP12 (A-kinase anchoring protein 12)

Set: BRD-K54256913_-666_MCF7_6.0_h_10.0_um
